Gene list: CPC006 SW620 6H-ikk-3 inhibitor ix-6.0
Species: Homo sapiens
Database: Enrichr library LINCS L1000 Chem Pert
Set type: genes differentially expressed after treatment with a drug or compound
Resource: https://clue.io/

Up-regulated or higher (58):
FASTKD5, GINS3, EXT1, CEND1, PWP1, CD8B, CFLAR, WASHC3, PIN1, ITGB1BP1, LEPR, IGF1R, WSB1, DUSP26, EHD3, CALM1, YRDC, DDX27, TSPAN3, ADAM28, SLC27A3, CREB3L1, CREM, MAP7, ARID4B,
DYNLT3, NR3C1, ARPC2, RAB11B, LAIR2, RAI14, CUL4B, FOXD2, CFAP68, ABI2, KRT15, H2BC8, NRG1, ATP6V1C1, CGGBP1, MLEC, EPS8L2, KAT8, DVL1, AHCYL2, DNAJB4, ANKRA2, XPNPEP2, PIGH, CHPF2,
ITCH, IPO9, TAOK1, HDC, RREB1, ASB4, CAPZA2, CAPG

Down-regulated or lower (46):
ACSBG1, ADSL, APOC4, APOE, AQP1, ARL6IP4, ASGR2, ATP6V1E1, ATRX, BABAM2, BBS7, BRCA2, C5, CASP10, CD40, CEBPB, CEP72, CTNNA1, CYB5R2, CYP1A1, DIAPH1, DNAJC9, DRD1, EDNRA, FAM234B,
FGA, GANAB, GM2A, GP2, GPATCH8, HMOX2, HRH3, IL13RA1, ITGB3, KAT7, KHDRBS3, NIBAN1, NR2F6, PNLIPRP2, PPP2R5D, PRY, PTPRA, RARB, ST3GAL6, STAT1, ZXDB
